# RPS27L

Organism: Homo sapiens
Source: CM4AI KOLF21J CRISPRi Gene Perturbation Atlas, Harmonizome

Up-regulated genes (258):
MEP1A, MDM4, PHYHD1, SYT5, HSCB, CNTN6, LRRC38, MCF2L, CACNA2D2, CD22, SACK1A, PAPOLB, ACADL, GP1BB, PGA5, TNNI1, ZNF732, GALNT9, HTR3E, TMT1B, FAM20B, CD5, AOC1, GPR101, CHRDL2,
LEP, NUGGC, ETFRF1, ZEB1, PLA2G4E, PPP1R15B, NOP10, LRP6, SLC22A1, OLIG1, DEFB107B, EIF3CL, BOLA2, SLC31A2, CD300A, NME5, OPRL1, ADRM1, SRGN, SIX1, RAB36, PAXBP1, LTK, SEPTIN12, LAX1,
LAPTM5, LMOD3, TTC24, NKAPD1, CTAGE15, GH2, UNC93A, ADCY7, EIF2S3B, THBD, TUBB8, TRIM77, BTBD19, TGM4, HMGB4, SEC14L5, SLC16A11, POU2AF1, PRRT2, GREP1, DRD5, HMGCLL1, ENDOU, P2RX3, WDR93,
MT2A, C19orf67, SERTM2, IFT70B, MS4A14, ENTPD5, HPR, ELMOD3, CRX, ORM2, TTC22, QNG1, ARID1B, CATIP, ITGB1BP2, PCDHB13, ACTR2, ZNF593OS, GRIN2C, LRRC70, PCDHGA2, ZBTB41, SERPINE1, TMPRSS11A, BCL2L15,
UCP1, ZNF785, OR2AT4, GDF9, ITGA8, ULBP3, ANGPTL8, ANXA4, EPB41L2, VSTM1, TMPRSS12, PDIA3, PPFIBP1, DYNC2I1, STMN4, ZSCAN32, GABRG2, CD6, UGT2B7, IL40, TNFRSF19, CASQ1, POTEI, MZB1, F5,
FAM180A, MAFK, BMP4, GIMAP7, CTSV, TCIM, ADRB3, CCPG1, ATP5MJ, CHST5, BORA, SPP1, ZNF774, PIK3C2B, RSPH6A, RTN4RL1, SLC32A1, GARIN1A, GSTT2B, PSMD10, OR14A16, NAP1L3, TMEM123, FOXG1, GPR37L1,
BNIP5, FAM177B, MUC17, HKDC1, CA4, PROX2, GPBAR1, CCNQ, AGR2, SLC6A20, CLIP4, PATE4, TMPRSS7, SLC36A2, EBLN2, ENSA, ELFN2, CCDC80, PNLDC1, FRMD8, ADGRD1, INTS6, PLPPR3, SYCP1, SYT6,
CNP, ADH1A, PREX2, MC1R, RAET1G, GLYATL1B, DEFB124, TMEM62, BEAN1, TAT, CLUL1, GBX1, HNF1A, ZAR1, HNRNPA2B1, MS4A6E, PCDHB8, SPINT4, L1TD1, CCP110, NUTM2A, COX7A1, LCNL1, RSPH10B, PCDHGB4,
NPR2, TP63, HMMR, DNAJC22, NUP133, OR52E5, SLC22A11, NUTM2F, LRRFIP1, HORMAD1, TNIP3, LYRM4, OR2A14, GLI1, VEGFB, RBP4, ANGEL2, OR1C1, GRXCR2, TEX53, DDHD2, FGL2, MDFIC2, ADRA1A, NMUR1,
FMO2, ZBTB45, DND1, PRAP1, RNF169, SLC4A8, ARRDC2, CLCNKB, GPRC5D, ALKBH3, C2CD4D, SPSB4, NOTUM, PHC1, BAZ1A, SLC38A1, KCNA6, TSPAN8, SLC7A5, MACROH2A1, FOLR1, LCT, METAP2, ZNF175, SLC25A27,
LBHD1, POTEF, SPATA31H1, ANGPTL6, HSD17B10, CERS4, NPDC1, GCNT3
